Organism: Homo sapiens
Source: Enrichr library LINCS L1000 CRISPR KO Consensus Sigs
Set type: genes differentially expressed after knockdown, knockout, mutation or overexpression of the named gene
Resource: https://maayanlab.cloud/sigcom-lincs/#/Download

Up-regulated or higher (244):
AADAC, ABHD10, ABHD6, ACOT7, ADH1C, AGPAT5, AKR7A2, AKR7A3, ALCAM, ALDH6A1, AMD1, ANG, ANO10, ANPEP, APLP2, APMAP, ARG1, ARL3, ARL6IP1, ASB13, ATP6V1B2, AURKA, BIRC5, CADM1, CASP2,
CCL19, CCL21, CCNA2, CCNE2, CCNF, CDC20, CDCA8, CDKN3, CEP55, CHEK2, CHI3L1, CHN2, CLU, CNNM3, COG2, CPA3, CPB1, CPS1, CPT1A, CPVL, CR2, CRIP2, CST3, CSTF2T, CTBP2,
CXCL12, CXCL9, CYFIP1, CYP2E1, CYP39A1, CYP4F3, DACH1, DCK, DCLRE1A, DCXR, DDAH1, DDHD2, DEK, DET1, DHCR7, DHFR, DLGAP5, DNAJA3, DNASE1L3, E2F8, ECI2, EIF2AK1, EIF4E, ELOVL6, ENPP4,
EPHA4, EPHX1, EREG, ERI2, ERLIN2, EXPH5, FADS2, FBXO5, FCER1A, FOXM1, GANAB, GAPDH, GATA6, GATM, GCA, GINS1, GLB1L2, GLO1, GLOD4, GLUD1, GLUL, GNB1, GPM6A, GPM6B, GRB14,
GRHL2, GSTO1, GSTT2, GTSE1, HADH, HAL, HBB, HELLS, HGSNAT, HMGB2, HMGB3, HMGN5, HSD11B1, IDH2, IFT27, IGFBP2, IGFBP5, IL1R1, IMPA2, INSIG1, JCHAIN, KIF11, KIF1B, KIF4A, LANCL1,
LBR, LEPR, LUM, MAD2L1, MAOB, MAP3K5, MAP7, MB, MCM6, MCOLN1, MORF4L1, MSMB, MT1E, MT1F, MTCH2, MYB, MYBL1, NCAPD3, NDUFB8, NEBL, NEIL3, NEK2, NIPSNAP2, NMU, NNMT,
NPY, NR2F1, NR2F2, NRGN, NTS, NUCKS1, NUSAP1, OIP5, PACSIN2, PCCA, PCP4, PCYOX1L, PDCD4, PDK3, PDP1, PER3, PEX11A, PEX3, PEX7, PHACTR2, PID1, PIK3R1, PLEK, PLEKHF2, POLE2,
PPM1H, PPP2R5C, PPP3CA, PPP3CB, PRC1, PRDX3, PRG2, PRKACB, PSRC1, PUF60, PXMP4, RAB20, RACGAP1, RAD21, RAD23B, RARRES1, RFC3, RNASE2, RNASE6, RPA3, RPS4Y1, RPS5, RSBN1, RUFY3, SCYL3,
SELENOP, SEPHS1, SGMS1, SHLD2, SHOC2, SHTN1, SLC26A2, SLC27A2, SLC37A4, SNX11, SORD, SOX9, SPC25, SRD5A1, SRSF1, SSX2IP, STAR, STEAP1, SUV39H1, TARP, TFF3, THAP12, TIPRL, TM9SF3, TMEM106B,
TMEM106C, TMEM14A, TMEM158, TMEM176A, TMEM176B, TMPRSS3, TMSB15A, TPSAB1, TPSB2, TST, UAP1, UGT2B15, USP7, VCAM1, VDAC3, VRK1, WBP1L, ZBTB18, ZDHHC6

Down-regulated or lower (243):
GADD45A, BMP2, LGALS3BP, CRABP2, EHD3, MX1, ANXA1, ADIPOQ, BST2, INHBA, HBEGF, PDZD2, SAMD9, TRIM29, MYO1B, EMP1, LAMB1, SERPINB2, AIM2, PGGHG, LY6D, POSTN, LAMC2, CDKN1A, COL1A1,
PPARG, RGCC, FN1, C3, S100A2, ELK3, MECOM, PMAIP1, IGF2BP3, CLEC2B, TRIP6, DUSP5, KRT15, DNMT3A, OAS1, IFITM1, OPHN1, DNAJA1, CASP10, ZC3HAV1, SFRP4, EPHA2, ID3, HSPB1, EGR1,
FXR1, YPEL5, MGLL, RHCG, SMAD7, ANGPT2, GNG11, OAS3, RHBDF2, KRT16, LPAR6, CD55, GNAS, MVP, CCN1, S100A12, DNAJC2, TNFAIP3, HSP90AA1, KRT14, ISG20, IFI44, TNNC1, ISG15, RBMS1,
MALL, GPRC5A, SPRR3, GDF15, IFI44L, RRAD, RBP4, TM4SF1, MX2, SLC6A14, PELI1, SERPINB1, IVL, LPL, AKR1B1, CNOT4, HERC5, ADAM10, TENT5A, DLC1, SAMD4A, TRIM22, COL15A1, CX3CL1, RSRC2,
MAGEA1, CEACAM1, ZNF423, HOPX, MMP3, JMJD6, TMEM243, RBM34, SCD5, SPRR2B, AQP3, GBP2, RFTN1, CRYAB, TNFRSF10B, AKR1B10, NFKBIA, EPS8L2, HSPB8, NR4A2, ASS1, LCN2, ZC3H12A, OASL, SYNGR3,
FABP4, TGFBI, CTSZ, DBN1, CRK, PLIN1, MAST4, MDK, PLK2, TFPI2, RGS5, PARP12, CD70, OAS2, FNDC3B, FXYD5, SIK1, PTP4A3, CCN2, IFI16, CXCL8, SFRP1, NEU1, HSPA6, IFIT1,
FCGBP, NR4A1, RTCA, CEACAM6, XAF1, KLF2, DHRS2, BEX4, GABRE, IFITM3, ADGRL2, LAMB3, IL1RN, PLOD3, MZB1, TNFSF10, PTK2, SLPI, MMP7, KRT13, TNFAIP2, TGFA, ITIH5, IFIT3, CYP4B1,
VPS37B, IL6, BTG2, FOSB, IFRD1, CDA, PLAT, FGD6, HSPA1A, JAK1, SGK1, TOR4A, AFP, GPC3, THBS4, LYPD1, S100A9, VPREB1, CCL20, KRT17, ATF3, G0S2, LYPD3, WIPI1, ANKRD11,
YBX3, POU2AF1, RSAD2, PLBD1, FGFBP1, GCNT3, ITGA6, ECM1, ADAMTS1, MMP10, CSRP2, INAVA, AMDHD2, FILIP1L, CUX1, S100A10, MET, UCP2, PARD3, IL1B, RNF128, LRP4, HMOX1, CCNL1, ZNF195,
IL1A, UPP1, MAGEA3, SPRR1A, SERPINH1, SPINK1, HSPH1, IL36G, ZNF83, IRF7, FABP5, FHL2, TICAM1, PDZK1IP1, LAMA2, CXCL1, MEOX2, TPM4

Gene list: SYN1
